Gene list: BRD-K29415052_NVP-BGT226_HCC515_24_h_0.04_um
Species: Homo sapiens
Database: Harmonizome dataset LINCS L1000 CMAP Signatures of Differentially Expressed Genes for Small Molecules
Set type: small molecule perturbation
Association: gene-small molecule associations by differential expression of gene following small molecule perturbation
Measurement: gene expression by L1000 assay

Increased expression (126):
1060P11.3, ABCC3, ADCY1, ADGRE5, ALDH3B1, AMDHD2, ATF4, ATP9A, BAG1, BEX1, CA12, CAMLG, CCN3, CCNB1IP1, CCNG2, CDC25B, CDK19, CDKN1B, CFD, CIRBP, CITED2, CLN3, CLTA, CREBL2, CRIP1,
CRISP3, CTSA, CTSD, DEPP1, DUSP3, DUSP6, EIF3F, EIF4B, ENPP2, EPAS1, ERAP2, ERGIC3, ESYT1, FAM171A1, FAXDC2, FOXO3, FOXO4, FXYD2, GCNT3, GOLGA8H, GPATCH8, GRN, GSN, H1-0, HBP1,
HMG20B, HMOX1, HNMT, HSD17B11, HTATIP2, IDS, IGBP1, IGF1R, IGF2BP3, IGFBP2, ILK, IRS2, JUND, KLF6, KLHL24, KYNU, LAMP2, LETMD1, LPIN2, MAFF, MAP2K5, MOK, MSLN, MTA1, MUC5B,
MXI1, MYO1D, NDRG1, NEAT1, NEU1, NFE2L1, NPC1, NPTX2, NUPR1, ORAI3, PAPSS2, PDE2A, PDLIM5, PHYH, PIK3IP1, PNMA1, POLD4, POLR1D, QPCT, RAB13, RAP1GAP2, RB1CC1, RBM3, RBM47, RETREG2,
RIOK3, RRAGC, SAT1, SCNN1A, SEC11A, SELENOP, SFXN3, SLC16A6, SLC25A6, SLC7A11, SNHG32, SQSTM1, STX1A, SULT1A1, SYT1, TCTA, TFPI, TP53, TPP1, TSC22D3, TSPAN4, VAT1, WDR13, WDTC1, XYLT1,
ZNF277

Decreased expression (116):
- ACKR3 (atypical chemokine receptor 3)
- AK4 (adenylate kinase 4)
- ALDH1A1 (aldehyde dehydrogenase 1 family member A1)
- ALDH1A3 (aldehyde dehydrogenase 1 family member A3)
- ALOX5 (arachidonate 5-lipoxygenase)
- AP1S2 (adaptor related protein complex 1 subunit sigma 2)
- ARHGDIB (Rho GDP dissociation inhibitor beta)
- ATAD2 (ATPase family AAA domain containing 2)
- ATP1B1 (ATPase Na+/K+ transporting subunit beta 1)
- BCAT1 (branched chain amino acid transaminase 1)
- CCL2 (C-C motif chemokine ligand 2)
- CCNA2 (cyclin A2)
- CD36 (CD36 molecule (CD36 blood group))
- CDC45 (cell division cycle 45)
- CDC6 (cell division cycle 6)
- CDK2 (cyclin dependent kinase 2)
- CHIC2 (cysteine rich hydrophobic domain 2)
- CNN3 (calponin 3)
- CRELD2 (CRELD disulfide isomerase 2)
- CSE1L (chromosome segregation 1 like)
- CSRP2 (cysteine and glycine rich protein 2)
- CST7 (cystatin F)
- CTSZ (cathepsin Z)
- CXCL1 (C-X-C motif chemokine ligand 1)
- DDIT4 (DNA damage inducible transcript 4)
- DMD (dystrophin)
- DTL (denticleless E3 ubiquitin protein ligase adapter)
- EFEMP1 (EGF-like fibulin extracellular matrix protein 1)
- EIF5A (eukaryotic translation initiation factor 5A)
- FABP4 (fatty acid binding protein 4)
- FABP5 (fatty acid binding protein 5)
- FABP7 (fatty acid binding protein 7)
- FCN1 (ficolin 1)
- FEN1 (flap structure-specific endonuclease 1)
- FGF2 (fibroblast growth factor 2)
- FGFBP1 (fibroblast growth factor binding protein 1)
- GINS1 (GINS complex subunit 1)
- GINS2 (GINS complex subunit 2)
- GOLT1B (golgi transport 1B)
- GPM6B (glycoprotein M6B)
- GSTA4 (glutathione S-transferase alpha 4)
- HELLS (helicase, lymphoid specific)
- HNRNPAB (heterogeneous nuclear ribonucleoprotein A/B)
- ICMT (isoprenylcysteine carboxyl methyltransferase)
- IFITM1 (interferon induced transmembrane protein 1)
- IFRD2 (interferon related developmental regulator 2)
- IGFBP3 (insulin like growth factor binding protein 3)
- IGHM (immunoglobulin heavy constant mu)
- IGKC (immunoglobulin kappa constant)
- IGL (immunoglobulin lambda locus)
- IL32 (interleukin 32)
- IL33R (interleukin 33 receptor)
- KCTD12 (potassium channel tetramerization domain containing 12)
- KRT5 (keratin 5)
- LMNB1 (lamin B1)
- LTF (lactotransferrin)
- LY6D (lymphocyte antigen 6 family member D)
- MCAM (melanoma cell adhesion molecule)
- MCM10 (minichromosome maintenance 10 replication initiation factor)
- MCM2 (minichromosome maintenance complex component 2)
- MCM3 (minichromosome maintenance complex component 3)
- MCM6 (minichromosome maintenance complex component 6)
- ME2 (malic enzyme 2)
- MNDA (myeloid cell nuclear differentiation antigen)
- MPHOSPH6 (M-phase phosphoprotein 6)
- NES (nestin)
- NIBAN1 (niban apoptosis regulator 1)
- NOLC1 (nucleolar and coiled-body phosphoprotein 1)
- NRIP1 (nuclear receptor interacting protein 1)
- NTS (neurotensin)
- NXT1 (nuclear transport factor 2 like export factor 1)
- OAT (ornithine aminotransferase)
- PCNA (proliferating cell nuclear antigen)
- PDGFRA (platelet derived growth factor receptor alpha)
- PHKA1 (phosphorylase kinase regulatory subunit alpha 1)
- PLBD1 (phospholipase B domain containing 1)
- PLOD2 (procollagen-lysine,2-oxoglutarate 5-dioxygenase 2)
- POLE2 (DNA polymerase epsilon 2, accessory subunit)
- PRMT1 (protein arginine methyltransferase 1)
- PSMD5 (proteasome 26S subunit, non-ATPase 5)
- PTPRZ1 (protein tyrosine phosphatase receptor type Z1)
- QDPR (quinoid dihydropteridine reductase)
- RAD51C (RAD51 paralog C)
- RANBP1 (RAN binding protein 1)
- REG3A (regenerating family member 3 alpha)
- RFC2 (replication factor C subunit 2)
- RFC3 (replication factor C subunit 3)
- RGS2 (regulator of G protein signaling 2)
- RIOX2 (ribosomal oxygenase 2)
- ROBO1 (roundabout guidance receptor 1)
- S100A7 (S100 calcium binding protein A7)
- S100A9 (S100 calcium binding protein A9)
- SDF2L1 (stromal cell derived factor 2 like 1)
- SERPINA3 (serpin family A member 3)
- SHCBP1 (SHC binding and spindle associated 1)
- SKP2 (S-phase kinase associated protein 2)
- SLC16A1 (solute carrier family 16 member 1)
- SLC43A3 (solute carrier family 43 member 3)
- SLC5A6 (solute carrier family 5 member 6)
- SPAG6 (sperm associated antigen 6)
- SPRR3 (small proline rich protein 3)
- SRM (spermidine synthase)
- STIP1 (stress induced phosphoprotein 1)
- TF (transferrin)
- TFDP1 (transcription factor Dp-1)
- TFRC (transferrin receptor)
- TK1 (thymidine kinase 1)
- TMEM109 (transmembrane protein 109)
- TMEM123 (transmembrane protein 123)
- TPD52L1 (TPD52 like 1)
- TPSB2 (tryptase beta 2)
- TRIP13 (thyroid hormone receptor interactor 13)
- TRPS1 (transcriptional repressor GATA binding 1)
- TUBG1 (tubulin gamma 1)
- VCAN (versican)
- YWHAE (tyrosine 3-monooxygenase/tryptophan 5-monooxygenase activation protein epsilon)
